Silenced gene: TAF6L
Species: Homo sapiens
Database: CM4AI KOLF21J CRISPRi Gene Perturbation Atlas, Harmonizome

Up-regulated genes (347):
ABCA10 ABCD2 ABITRAM ABRA ACER1 ACP2 ACP4 ACR ACRBP ACTR5 ADAMTS6 ADAMTS8 ADGRD1 ADH1A AKR1C2 ANK1 ANO6 AP2S1 APOBEC3H ARFGEF2 ARFIP2 ARMC1 ARMC7 ARRB1 ASCL2
ASIC3 B4GALT5 BARX1 BCL2L15 BEND2 BIRC3 BPIFC BTG4 C15orf61 C17orf114 C19orf47 C2CD4A C7 C9 CAPN14 CASP8AP2 CC2D1A CCDC42 CCDC50 CCL25 CCN1 CD3E CD80 CDC42EP3 CEACAM20
CEBPE CHD1 CHLSN CHODL CIBAR2 CIMIP3 CIMIP4 CIMIP6 CIROZ CKAP2L CLCN2 CLEC14A CLEC4D CNTFR COG6 COG8 COIL CPD CPHXL2 CRADD CSNK2A2IP CSTL1 CTNNA2 CTSB CYP1A1
DCP2 DENND4B DISP1 DMRTB1 DNAI3 DNASE1L1 DNASE1L2 DRGX DTWD2 DYNLRB2 DYTN EAPP ECSIT EIF4G2 EMX1 EPB42 ERCC6L2 ERVH48-1 ERVV-2 EVA1A EXOC7 FABP12 FAM167A FAM217A FASTKD1
FCRLB FGFBP2 FNDC8 FOLR3 FOXL2 FOXO6 FOXP1 FRS3 FZD2 GABRA6 GAGE13 GATA3 GBE1 GDF15 GH1 GIT2 GJA3 GJA5 GJB6 GNB3 GOLGA6A GOLGA6L7 GPATCH2 GPBAR1 GPC6
GRK6 H4C14 HES3 HHIPL2 HLA-DPA1 HLA-DRB5 HMGB4 HUS1B IBSP IDI1 IFIT2 IGDCC4 IL17REL IL1RAPL1 IL22RA2 IL27 INSYN1 IRF8 ITGAD ITGAM KAT6A KCNC3 KCNE2 KCNT1 KIAA0319L
KLHDC1 KLHDC10 KRT13 KRT27 KRTAP13-4 LBX2 LEFTY1 LEMD3 LENEP LGI1 LIMCH1 LIPK LMX1B LRRC24 LRRN4 LSM11 LUZP1 LYVE1 MAGEB17 MALT1 MAP1LC3C MCF2L MEOX1 MGAT4C MICOS13
MINDY4B MINK1 MISP MLIP MON2 MPP4 MSC MSL2 MSX2 MUC19 MYCBP2 MYEOV MYLK2 MYOZ1 NDUFA5 NHLH1 NIPSNAP3A NKPD1 NLRP14 NODAL NPIPB5 NR2C2AP NTRK2 NTS NUTM2A
OASL ODF4 OLIG1 OPCML OPRL1 OR10G3 OR1L8 OR52E5 OR52N4 OR7A17 OR8A1 PCDHGA11 PDC PDZD9 PEA15 PEAR1 PGM1 PHACTR2 PI4K2B PIP4K2C PITPNM2 PITX3 PLAT PLOD2 PLPP4
PODN POLR2A PPDPFL PRKAG1 PRODH PRPF3 PRR11 PRRX1 PSTPIP1 PTCRA PTGR1 PURA QDPR RAB7B RAD54L2 RAET1E RARA RASGRF2 RBFOX3 RBP1 REPIN1 RFPL2 RFTN2 RNASE1 RND1
RNF113B RNF39 RPL13A RPL6 RPRD1A RPS13 RRAD RUNX3 S100A2 S100A5 S100P SAMD15 SARS1 SCML4 SEC14L3 SENP8 SERPINA11 SHANK1 SHROOM4 SIX1 SIX2 SLC16A12 SLC22A10 SLC22A6 SLC22A8
SLC25A6 SLC28A2 SLC30A10 SLC4A1 SLC51B SLC6A17 SLC6A20 SLC6A7 SLC7A13 SLIT1 SLITRK6 SLX1A SMAD3 SMC4 SMIM24 SMPX SNX21 SP5 SP6 SPDYE5 SPINK4 SPRR1B SRARP SRC SSTR1
STK36 STMN4 STOML3 STOX2 SUDS3 SVIL SYCP2 TAGLN2 TAS2R5 TBC1D2 TBXT TCEA2 TCEAL9 TECTB TERF2 TFAP2A TGFB3 TIMD4 TKFC TLE2 TLR5 TMEM212 TMEM240 TMEM53 TMEM87A
TNFRSF13B TPD52L3 TRAK1 TRPC7 TSHB TWIST1 TXNIP UBA7 UFC1 UMOD UXT VPREB3 VPS13C WFDC13 ZEB1 ZMYND8 ZNF575 ZNF621 ZNF624 ZNF703 ZNF777 ZNF83
